Organism: Homo sapiens
Source: Harmonizome dataset LINCS L1000 CMAP Signatures of Differentially Expressed Genes for Small Molecules
Set type: small molecule perturbation
Association: gene-small molecule associations by differential expression of gene following small molecule perturbation
Measurement: gene expression by L1000 assay

Increased expression (16):
1060P11.3, ALB, ALDOC, ANPEP, ASNS, CBS, DDIT4, HMOX1, IL1R1, NRCAM, PEG3, PHGDH, SCGB2A2, TMEM176B, TSC22D3, TSKU

Decreased expression (10):
- CCNA2 (cyclin A2)
- CCNB2 (cyclin B2)
- CDK1 (cyclin dependent kinase 1)
- DLGAP5 (DLG associated protein 5)
- EIF5A (eukaryotic translation initiation factor 5A)
- H4C3 (H4 clustered histone 3)
- MSMB (microseminoprotein beta)
- NCK1 (NCK adaptor protein 1)
- SELENOT (selenoprotein T)
- TSPAN13 (tetraspanin 13)

Gene set: BRD-K27630390_-666_MCF7_24.0_h_10.0_um
